# GTF2I KO MOUSE GSE48790 CREEDSID GENE 1451

Organism: Mus musculus
Source: Enrichr library TF Perturbations Followed by Expression
Set type: genes differentially expressed after knockdown, knockout, mutation or overexpression of the named gene
Resource: http://www.ncbi.nlm.nih.gov/geo/

Up-regulated or higher (214):
Adrb2, Agtr2, Ahnak2, Aldh3a1, Angptl7, Ank1, Aox1, Ap1m2, Apcdd1, Apobec2, Aqp5, Arg2, Arhgap6, Armcx1, Bnc1, Bcat2, Bhmt2, Bmp2, Bnipl, C1qtnf2, C3, Cacna2d3, Cadps, Capsl, Cbr3,
Ccdc122, Ccdc160, Ccdc3, Ccl11, Ccl8, Ccng2, Cd24a, Cd34, Cd38, Cd53, Cd55, Cdc50b, Cdkn1c, Cdkn2b, Cds1, Ceacam1, Ceacam20, Celf5, Cfh, Chrna1, CKMT1A, Cldn4, Clec14a, Clec2d, Clstn2,
Crabp1, Crebrf, Crispld1, Crmp1, Csf3, Cst6, Ctsb, Ctsk, Cyyr1, Ddit4l, Dgkk, Dkk2, Dpp7, Dusp4, E2f2, Efemp1, Ei24, Elovl7, Eno2, Esrp1, Fam181b, Fbp1, Fbp2, Fmn2, Fnip2,
Gadd45a, Galnt7, Gap43, Gch1, Gchfr, Gdf10, Gjb5, Gna15, Gpa33, Gpnmb, Gpr83, Gpx2, Grb7, Gstt2, H4c8, Havcr2, Hopx, Hs1bp3, Hsd11b1, Hyal1, Id4, Igsf21, Il15, Insyn2b, Ivl,
Kcne4, Klf15, Klf2, Klhl24, Kmt5c, Ldhal6b, Lhx2, Lilrb4a, Lipg, Lpin1, Lrrc2, Lrrc31, Lrrc34, Lrrn3, Map2k6, Mapkapk3, Mcf2, Mctp2, Meak7, Mep1b, Mkrn3, Mlh3, Mmp10, Mmp12, Mmp9,
Mrps6, Msrb2, Mt4, Napepld, Nceh1, Neurod1, Nfe2, Notum, Nqo1, NR1I4, Nrn1, Olr1, Mia, Otor, Patl2, Pcyox1l, Penk, Perp, Pgbd5, Pik3ip1, Pik3r1, Pla1a, Pla2g7, Plek2, Plekhd1, Plin2,
Pnma2, Polr2k, Ppp1r14d, Ppp1r3b, Pramel13, Prdm14, Prickle2, Prom1, Prss12, PRSS3P1, Ptger2, Ptges, Ptgs1, Rab20, Ralgds, Ramp3, Rgs2, Rhag, Rimkla, Rps6kl1, Rsph4a, Rtn1, S100a8, Sbk1, Sele,
Selenop, Sema4a, Spic, Serpinb7, Shisa2, Gda, Slc5a3, Slc6a1, Slc6a15, Slc8b1, Smagp, Smpdl3b, Sowahb, Sox15, Spta1, Steap4, Stmn3, Stx3, Syt9, Tbc1d2, Tenm4, Tfpi2, Tinagl1, Tor4a, Tph2,
Trim13, Trim63, Tst, Ttc29, Ttpa, Uap1l1, Ugt1a10, Unc45b, Vav3, Vps26c, Vstm2a, Wnt5a, Zbtb8a

Down-regulated or lower (259):
Srpx, Rsad2, Slc25a31, Ntf3, Prss23, Pth1r, Actg2, Aass, Ptchd4, Egr3, Filip1l, Rcan1, Tex11, Lif, Errfi1, Folr1, Acta1, Ehbp1l1, Pdlim5, F3, Usp18, Fgfbp1, Lims2, Pkdcc, Mir22hg,
Snai3, Ccn2, Cdc42ep3, Nmi, Magea8, Samd4, Stbd1, Tpm1, Tnfrsf11b, Pappa, Atp8b1, Coq10b, Ccn4, Foxs1, Ptx3, Vgll3, Egr1, Rictor, Il11, Col1a1, Hprt1, Magea6, Col12a1, Baz1a, Fgl2,
Sorbs1, Arsi, Cdkn3, Col8a2, Lpl, Cthrc1, Adamts6, Irag1, Aspn, Rnd1, Nes, Nipal1, Rspo2, Serpine1, Fam20a, Maff, Lmod1, Cxcl9, Marveld2, Prkd1, Nedd9, Dppa3, Noct, Asb5, Egr2,
Sox17, Krt18, Zdbf2, Col14a1, Phldb2, Magea5, Srf, Tagln, Sema4f, Myl9, Ccdc68, Ereg, Rasal2, Ccl5, Egfl6, Gpr176, Isg20, Bpgm, Ccn1, Ercc6, Trim47, Phlda1, Pdgfrl, Crlf1, Gbp3,
Cnn2, Cubn, Zic1, Bmpr1b, Gpat3, Il6, Dusp5, Lama1, Lurap1l, Plscr2, Adamtsl3, Foxc1, Syde2, Xist, Ltbp2, Dnajb4, Inhba, Tgfb1i1, Isg15, Mx1, T, Edn1, Zswim6, Cavin3, Srgn,
Csrp1, Kctd11, Tgfb2, Ogn, Rtl3, Frmd6, Plekhg2, Mustn1, Fst, Epha3, Loxl2, Hspa1b, Vegfa, Nrep, Plaur, Mylk, Crim1, Gbp2, Il15ra, Adam12, Ptgs2, Cxcl14, Fos, S100g, Col1a2,
Hmcn1, Rgs4, Myo7a, Vasn, Aoc3, Gja4, Aspa, Nuak1, Ifih1, Mfap4, Cd200, Tex12, Fstl3, Lox, Ttc9, Fxyd1, Nuak2, Nexn, Gjb2, Clcf1, Abi3bp, Irf7, Chsy3, Gadd45g, Fat4,
Has2, Ifi27, Sbspon, Cnn1, Agtr1a, Tgfb3, Itga5, Pdlim4, Acta2, Plagl1, Tdrkh, Fermt2, Myom1, Tnc, Ccdc80, Fhl2, GVINP1, Csrnp1, Adamts5, Gadd45b, Epyc, Avpr1a, Unc5c, Fmod, Ppbp,
Plp1, Taf7l, Oasl2, Npas4, Rhoj, Smtnl1, Adm, Bach2, P4ha3, Prss35, Eef1akmt2, Flnb, Cox7b2, Prkab2, Nr4a1, Rassf6, Sphk1, Mfap5, Amotl2, Fbn2, Rgcc, Vcl, Cxcl10, Foxc2, Pitx2,
Snhg3, Ifit3, Ret, Col5a2, Cavin4, Nts, Plac8, Col11a1, Adam19, Tnfrsf12a, Apom, Fhl1, Hbegf, Dnmt3l, Ddx60, Msc, Il1rn, Mgll, Sfrp4, Cspg4, Nefm, Tnmd, Cyp26a1, Thbs1, Cxcl12,
Slc1a6, Lrrc15, Mfrp, Nppb, Plcxd2, Shroom4, Slco4a1, Tspan2, Ankrd1

Study: GSE48790
